protoveratrine A-4963
Homo sapiens, Enrichr library Old CMAP

Set type: genes differentially expressed after treatment with a drug or compound
Resource: http://www.broadinstitute.org/cmap/

Up-regulated or higher (100):
AGAP2, AK1, AKAP13, ALDH1L1, ARFRP1, ASIC1, ATAD3A, ATP6V0A2, AUTS2, BAZ2A, BCAM, BCL2L10, BRS3, CACNA1S, CCL27, CD248, CD52, CD82, CLTA, COL14A1, COL8A2, CPS1, CSF1, DRD2, ENO3,
ERG28, ETV5, FAM30A, FEZ2, FLJ11292, FMO6P, GAB1, GNG7, GPATCH4, GYG2, H4C5, IFIT1, IL11, INHBA, IRAG2, KCNN1, KCNQ3, KLRD1, KRT19P2, LAMC3, LBP, LRRFIP1, MAFF, MED27, MEGF8,
MINAR1, MMP3, MTCL2, MTHFR, NDRG2, NFKBIB, NKTR, NOS1, NR2F1, PDE4A, PLAU, PRF1, RAB36, RAD54L2, RASSF4, RBM5, REC8, RIMS3, SAYSD1, SCN8A, SDC2, SEMA3F, SEMA3G, SEMA6D, SERPINA5,
SHANK2, SIDT2, SIGLEC8, SLC12A4, SLC16A5, SLC2A5, SLC7A8, SLN, SNCG, SPEG, STATH, SYN3, TAS2R10, TCTN2, TIGD6, TLR1, TRPM3, TSC22D2, TSKS, VIPR2, VNN2, WSB1, ZIM2, ZNF155, ZNF277

Down-regulated or lower (100):
- ABHD14A (abhydrolase domain containing 14A)
- ADGRA3 (adhesion G protein-coupled receptor A3)
- AKIP1 (A-kinase interacting protein 1)
- ARHGAP12 (Rho GTPase activating protein 12)
- AXIN1 (axin 1)
- BAHD1 (bromo adjacent homology domain containing 1)
- BCAS1 (brain enriched myelin associated protein 1)
- BPHL (biphenyl hydrolase like)
- CALCOCO1 (calcium binding and coiled-coil domain 1)
- CASD1 (CAS1 domain sialic acid O acetyltransferase 1)
- CBX4 (chromobox 4)
- CCDC92 (coiled-coil domain containing 92)
- CDKN2AIP (CDKN2A interacting protein)
- CHKB (choline kinase beta)
- CIDEC (cell death inducing DFFA like effector c)
- CYP26A1 (cytochrome P450 family 26 subfamily A member 1)
- EFNA3 (ephrin A3)
- ELOVL4 (ELOVL fatty acid elongase 4)
- F3 (coagulation factor III, tissue factor)
- FAM117A (family with sequence similarity 117 member A)
- FAM30A (family with sequence similarity 30 member A)
- FANCF (FA complementation group F)
- FBXL6 (F-box and leucine rich repeat protein 6)
- FBXO22 (F-box protein 22)
- FBXW7 (F-box and WD repeat domain containing 7)
- FGGY (FGGY carbohydrate kinase domain containing)
- FLJ10213
- GID4 (GID complex subunit 4 homolog)
- GMEB1 (glucocorticoid modulatory element binding protein 1)
- GOLGA8B (golgin A8 family member B)
- GTF2H2B (general transcription factor IIH subunit 2B (pseudogene))
- GUSBP3 (GUSB pseudogene 3)
- HK1 (hexokinase 1)
- HMGB3 (high mobility group box 3)
- HOXC6 (homeobox C6)
- IFI27 (interferon alpha inducible protein 27)
- IFI6 (interferon alpha inducible protein 6)
- INTS8 (integrator complex subunit 8)
- IP6K2 (inositol hexakisphosphate kinase 2)
- IRAK4 (interleukin 1 receptor associated kinase 4)
- IRF6 (interferon regulatory factor 6)
- LAMA3 (laminin subunit alpha 3)
- LMNB1 (lamin B1)
- LOC220594
- MAP3K1 (mitogen-activated protein kinase kinase kinase 1)
- MAP3K2 (mitogen-activated protein kinase kinase kinase 2)
- MCRS1 (microspherule protein 1)
- MED9 (mediator complex subunit 9)
- METTL1 (methyltransferase 1, tRNA methylguanosine)
- MINDY3 (MINDY lysine 48 deubiquitinase 3)
- MKNK2 (MAPK interacting serine/threonine kinase 2)
- MOAP1 (modulator of apoptosis 1)
- MSMO1 (methylsterol monooxygenase 1)
- NIPSNAP2 (nipsnap homolog 2)
- NLK (nemo like kinase)
- NPY1R (neuropeptide Y receptor Y1)
- NR1H3 (nuclear receptor subfamily 1 group H member 3)
- NTHL1 (nth like DNA glycosylase 1)
- OTUD3 (OTU deubiquitinase 3)
- PARP16 (poly(ADP-ribose) polymerase family member 16)
- PHC1 (polyhomeotic homolog 1)
- PIBF1 (progesterone immunomodulatory binding factor 1)
- PLCD1 (phospholipase C delta 1)
- PLEKHO1 (pleckstrin homology domain containing O1)
- POLR3D (RNA polymerase III subunit D)
- PTBP2 (polypyrimidine tract binding protein 2)
- RAI14 (retinoic acid induced 14)
- RASSF1 (Ras association domain family member 1)
- REST (RE1 silencing transcription factor)
- RNF11 (ring finger protein 11)
- SEMA4A (semaphorin 4A)
- SIRAL2 (SIR2 antiphage like 2)
- SLC25A21 (solute carrier family 25 member 21)
- SLC25A40 (solute carrier family 25 member 40)
- SLC68A1 (solute carrier family 68 member 1)
- SLC8B1 (solute carrier family 8 member B1)
- SOWAHC (sosondowah ankyrin repeat domain family member C)
- STBD1 (starch binding domain 1)
- SUSD6 (sushi domain containing 6)
- SYNE2 (spectrin repeat containing nuclear envelope protein 2)
- TET3 (tet methylcytosine dioxygenase 3)
- TFB1M (transcription factor B1, mitochondrial)
- TNRC6B (trinucleotide repeat containing adaptor 6B)
- TRMT11 (tRNA methyltransferase 11)
- TTC23 (tetratricopeptide repeat domain 23)
- TTC31 (tetratricopeptide repeat domain 31)
- UNC119B (unc-119 lipid binding chaperone B)
- USP25 (ubiquitin specific peptidase 25)
- VAX2 (ventral anterior homeobox 2)
- VPS11 (VPS11 core subunit of CORVET and HOPS complexes)
- WASF2 (WASP family member 2)
- WDR45B (WD repeat domain 45B)
- WFS1 (wolframin ER transmembrane glycoprotein)
- YRDC (yrdC N6-threonylcarbamoyltransferase domain containing)
- ZNF141 (zinc finger protein 141)
- ZNF189 (zinc finger protein 189)
- ZNF480 (zinc finger protein 480)
- ZNHIT2 (zinc finger HIT-type containing 2)
- ZSCAN26 (zinc finger and SCAN domain containing 26)
- ZW10 (zw10 kinetochore protein)
